Gene set: Airway Smokers Myo-Inositol Placebo GSE86422 1
Species: Homo sapiens
Database: Enrichr library RNAseq Automatic GEO Signatures Human
Study: GSE86422
Set type: genes differentially expressed between conditions of a GEO RNA-seq study

Up-regulated or higher (250):
AC079781.7 ACO2 ADGRE5 AGPAT1 AGPAT3 AP2A1 ARHGEF11 ASF1B ATN1 ATP11A ATP13A1 ATP2A2 ATP6V1G2 ATXN2 ATXN2L BAG6 BCOR BCORL1 BRD4 BSG BUB1 CASC3 CCDC134 CCDC87 CCDC9
CCDC97 CCNB2 CCNK CDC20 CDC42BPB CDCA5 CENPW CHAF1B CHD8 CHERP CIZ1 CLIP3 CLN8 CLPTM1 CLSTN1 CNNM4 COMP CS CTB-50E14.5 CTD-2192J16.20 CUL9 CYB561D1 CYB5R1 DDX23 DENND1A
DENND2B DEPDC1 DHX16 DLGAP4 DLGAP5 DNAAF5 DNAJC11 DNM2 DNMT1 DPF2 ECH1 EFTUD2 EIF4ENIF1 EP300 EPB41L1 EPS15L1 ERCC6L EVPL FAM181B FAM222B FAM53C FOXC1 GBF1 GLG1 GPR137B
GPR37L1 GRN GTF3C2 GTPBP1 H2AC11 H2BC6 HFE HNRNPL HNRNPUL1 HTT IL17RA INCENP INTS1 ITPKB KAT7 KHSRP KIF11 KIF14 KIF4A LARP1 LGALS3BP LPAR5 LRRC37A7P LRRC41 LRRK1
LSM14B LUZP2 MACROH2A1 MAD2L1 MAN2B2 MAP1S MARK2 MARK4 MAVS MCM3AP MDC1 MED12 MIDN MINDY1 MINK1 MOB3A MORC2 MTCL2 MUC4 MVP MYH14 MYO3A NCOA6 NCSTN NDE1
NF2 NOA1 NUMA1 NUP214 NYNRIN OSBP2 PAK6 PC PCDHGB5 PCNX3 PELP1 PIAS4 PIGS PIGT PIP5K1C PLAGL2 PLBD1 PLCG2 PLD3 PLIN3 PNPLA6 POLR2A POR PPEF2 PPME1
PPP6R1 PRKCSH PRMT2IP PRPF8 PRRC2A PSMD2 PSME3 R3HDM2 RABGGTA RAVER1 RBMXL1 REEP6 RHBDD2 RMND5B RNF103-CHMP3 RNF123 RNF19B RP11-438J1.1 RP4-539M6.19 RPAP1 RPRD2 RPTOR S1PR2 SART1 SCAP
SCLY SDHA SERINC5 SERPINE1 SF3A1 SF3B3 SF3B4 SGO1 SHANK1 SIPA1L3 SKA1 SLC16A13 SLC27A1 SLC6A9 SLC9B2 SMAP2 SMARCA4 SMARCC2 SMCR8 SP2 SPEN SPNS1 SRRM1 STK35 SYMPK
TACC3 TAF6 TAPBP TCF7L2 TECR TEX55 TJP3 TLE3 TM9SF4 TMC4 TMEM131 TMEM131L TMEM154 TMEM63B TMEM94 TMX2P1 TNIP1 TNPO2 TOB2 TOP2A TP53INP2 TPX2 TRAF3IP2 TRIM28 TSC2
TUBB1 TXLNA UBAP2 UBAP2L UBN1 UBR4 USP11 USP22 VARS1 VPS33A VPS37C WASF2 WBP2 WDR62 WDTC1 WWP2 YIPF3 ZC3H18 ZC3H3 ZC3H4 ZDHHC24 ZMIZ1 ZMYM3 ZNF592 ZSWIM1

Down-regulated or lower (250):
AC004985.12, ACADL, ACAP1, ACTG1P17, ACVR1C, ADAMTSL2, ADGRV1, AL513523.1, AL513523.2, ALKBH1, ANO5, ARL9, ASNS, ATMIN, BEND5, BEX2, BOD1, C10orf143, C18ORF21, C1orf50, C2orf15, C7orf25, CCAR1, CCL22, CCL5,
CCR2, CD247, CD320, CDPF1, CELF6, CEMP1, CGNL1, CHCHD7, CHD1, CHKB, CLEC2D, CNBD2, COA1, COG3, COMMD3, CTD-2649C14.1, CTXN2, CWC15, CYB5B, CYP4A22, CYYR1, DDX31, DERL2, DNAJB5, DNAJC19,
DOP1A, DUT, DYRK4, E2F6, ELP1, ERC2, ERCC5, ERICH6B, FAM114A2, FAM156B, FAM204A, FAM231D, FASLG, FBXW7, FIGN, FLT4, FREM2, FXN, GIMAP7, GNAO1, GOLGB1, GORAB, GPHRB, GPR174, GUSBP4,
GZMM, HSCB, IL17D, IL18RAP, ILKAP, INTS12, ITGA1, KCNAB1, KCNH8, KITLG, KLHDC2, KLRC1, KLRC4-KLRK1, LHFPL6, LIPT1, LMNTD2, LRRC24, MAMDC4, MAPK12, MCEE, MCTP2, MID1, MLLT10, MSANTD1, MSANTD2,
MT-ATP6, MT-ATP8, MT-CO1, MT-CO2, MT-CO3, MT-ND2, MT-ND3, MT-ND4L, MT-ND5, MTATP6P1, MTERF2, MTERF3, MTRNR2L1, MTRNR2L11, MTRNR2L12, MTRNR2L8, MYBL1, MYO9A, NBPF14, NFXL1, NGDN, NKTR, NOL8, NOP58, NOVA1,
NPNT, NRXN3, OXSM, PATE4, PAXX, PCID2, PCP2, PDCD5, PDE8B, PDIA5, PDRG1, PEAR1, PHF5A, PIGBOS1, PNMA6A, POLR2H, PRH1, PRKCQ, PROX1, PTPRCAP, PTRH2, PXYLP1, RAB39B, RAC3, RAI2,
RAVER2, RBM39, RGPD5, RLF, RNF146, RORC, RP11-159D12.5, RP11-467H10.1, RP11-468E2.2, RP11-542C16.2, RP11-5A19.5, RP11-849H4.2, RP4-583P15.14, RP4-756H11.5, RP9, RP9P, RPP21, RPS27, RUNDC3A, RWDD2A, SAP25, SAT2, SAYSD1, SBDS, SBDSP1,
SCN7A, SEC61B, SELENOK, SEPTIN1, SH2D2A, SHLD3, SLAMF6, SLC25A13, SLC30A4, SLC41A2, SLC4A4, SMARCD3, SMIM10L1, SMIM26, SNRPF, SOBP, SPRN, SRSF6, SS18L2, STK17A, SULT1C5P, SWT1, TARS3, TAT, TBX21,
TFB2M, TGFB3, THOC1, THUMPD2, THYN1, TIFAB, TLE6, TMEM191C, TMEM260, TMEM39A, TMEM74B, TOMM5, TPH1, TRAF3IP3, TSPYL2, TTC4, UBA5, UIMC1, USP34, USP47, VPS13A, VPS8, WDCP, ZBTB14, ZC3H13,
ZCCHC8, ZEB1, ZMYM4, ZNF10, ZNF14, ZNF140, ZNF182, ZNF202, ZNF248, ZNF251, ZNF263, ZNF292, ZNF30, ZNF302, ZNF343, ZNF433, ZNF443, ZNF484, ZNF540, ZNF564, ZNF638, ZNF692, ZNF761, ZNF823, ZZZ3
